Organism: Homo sapiens
Source: Enrichr library LINCS L1000 Chem Pert
Set type: genes differentially expressed after treatment with a drug or compound
Resource: https://clue.io/

Up-regulated or higher (55):
- ARIH1 (ariadne RBR E3 ubiquitin protein ligase 1)
- SLC14A2 (solute carrier family 14 member 2)
- WSB1 (WD repeat and SOCS box containing 1)
- CDK13 (cyclin dependent kinase 13)
- ZNF821 (zinc finger protein 821)
- DKFZP434A062 (uncharacterized LOC26102)
- PTK2B (protein tyrosine kinase 2 beta)
- HAVCR1 (hepatitis A virus cellular receptor 1)
- CSNK1G3 (casein kinase 1 gamma 3)
- HSPH1 (heat shock protein family H (Hsp110) member 1)
- SIRT3 (sirtuin 3)
- HIGD1B (HIG1 hypoxia inducible domain family member 1B)
- HOXB8 (homeobox B8)
- TBC1D1 (TBC1 domain family member 1)
- GAPDH (glyceraldehyde-3-phosphate dehydrogenase)
- CH25H (cholesterol 25-hydroxylase)
- SLC5A6 (solute carrier family 5 member 6)
- CALM1 (calmodulin 1)
- HNRNPA3 (heterogeneous nuclear ribonucleoprotein A3)
- ERG28 (ergosterol biosynthesis 28 homolog)
- HTR5A (5-hydroxytryptamine receptor 5A)
- RTN3 (reticulon 3)
- NPRL3 (NPR3 like, GATOR1 complex subunit)
- CD6 (CD6 molecule)
- CCL25 (C-C motif chemokine ligand 25)
- UTP14A (UTP14A small subunit processome component)
- ZWILCH (zwilch kinetochore protein)
- EPOR (erythropoietin receptor)
- NOX4 (NADPH oxidase 4)
- KANSL2 (KAT8 regulatory NSL complex subunit 2)
- ITGA4 (integrin subunit alpha 4)
- PKP3 (plakophilin 3)
- FOXN3 (forkhead box N3)
- ZNF768 (zinc finger protein 768)
- LOXL1 (lysyl oxidase like 1)
- JUN (Jun proto-oncogene, AP-1 transcription factor subunit)
- HSP90B1 (heat shock protein 90 beta family member 1)
- CREB1 (cAMP responsive element binding protein 1)
- ZXDC (ZXD family zinc finger C)
- ALG8 (ALG8 alpha-1,3-glucosyltransferase)
- DMWD (DM1 locus, WD repeat containing)
- ASMTL (acetylserotonin O-methyltransferase like)
- CGREF1 (cell growth regulator with EF-hand domain 1)
- DENR (density regulated re-initiation and release factor)
- FMO5 (flavin containing dimethylaniline monoxygenase 5)
- DICER1 (dicer 1, ribonuclease III)
- HIGD2A (HIG1 hypoxia inducible domain family member 2A)
- ABCA1 (ATP binding cassette subfamily A member 1)
- TAPBPL (TAP binding protein like)
- ITIH3 (inter-alpha-trypsin inhibitor heavy chain 3)
- DTNA (dystrobrevin alpha)
- ANKRD17 (ankyrin repeat domain 17)
- KIF5C (kinesin family member 5C)
- ADH5 (alcohol dehydrogenase 5 (class III), chi polypeptide)
- SHB (SH2 domain containing adaptor protein B)

Down-regulated or lower (60):
- ABCD1 (ATP binding cassette subfamily D member 1)
- ACKR2 (atypical chemokine receptor 2)
- AFDN-DT (AFDN divergent transcript)
- AFM (afamin)
- AJAP1 (adherens junctions associated protein 1)
- AKT3 (AKT serine/threonine kinase 3)
- ANK2 (ankyrin 2)
- APOC4 (apolipoprotein C4)
- ASGR2 (asialoglycoprotein receptor 2)
- ATF7IP (activating transcription factor 7 interacting protein)
- ATP6V1D (ATPase H+ transporting V1 subunit D)
- ATXN7L1 (ataxin 7 like 1)
- B4GALT1 (beta-1,4-galactosyltransferase 1)
- BRCA2 (BRCA2 DNA repair associated)
- CACNA1I (calcium voltage-gated channel subunit alpha1 I)
- CADM4 (cell adhesion molecule 4)
- CAPNS1 (calpain small subunit 1)
- CASP10 (caspase 10)
- CASP3 (caspase 3)
- CASQ2 (calsequestrin 2)
- CCND3 (cyclin D3)
- CD86 (CD86 molecule)
- CDK1 (cyclin dependent kinase 1)
- CEP170 (centrosomal protein 170)
- CFLAR (CASP8 and FADD like apoptosis regulator)
- CLUL1 (clusterin like 1)
- COPZ1 (coat protein complex I subunit zeta 1)
- CPNE1 (copine 1)
- EED (embryonic ectoderm development)
- EGFR (epidermal growth factor receptor)
- ELAVL1 (ELAV like RNA binding protein 1)
- EMC9 (ER membrane protein complex subunit 9)
- EYA2 (EYA transcriptional coactivator and phosphatase 2)
- FBXO38 (F-box protein 38)
- FEV (FEV transcription factor, ETS family member)
- FH (fumarate hydratase)
- FKBP4 (FKBP prolyl isomerase 4)
- FRMD8 (FERM domain containing 8)
- FXR1 (FMR1 autosomal homolog 1)
- GCNT3 (glucosaminyl (N-acetyl) transferase 3, mucin type)
- GNPDA1 (glucosamine-6-phosphate deaminase 1)
- HCG4B (HLA complex group 4B)
- HLA-DMA (major histocompatibility complex, class II, DM alpha)
- HROB (homologous recombination factor with OB-fold)
- ICAM1 (intercellular adhesion molecule 1)
- IGFBP2 (insulin like growth factor binding protein 2)
- KIF14 (kinesin family member 14)
- L1CAM (L1 cell adhesion molecule)
- L1TD1 (LINE1 type transposase domain containing 1)
- MMP1 (matrix metallopeptidase 1)
- OXCT1 (3-oxoacid CoA-transferase 1)
- PIK3R4 (phosphoinositide-3-kinase regulatory subunit 4)
- RAB27A (RAB27A, member RAS oncogene family)
- RASA1 (RAS p21 protein activator 1)
- RPN1 (ribophorin I)
- SKIC2 (SKI2 subunit of superkiller complex)
- SPR (sepiapterin reductase)
- TBC1D31 (TBC1 domain family member 31)
- TEX41 (testis expressed 41)
- WNT7A (Wnt family member 7A)

Gene list: CPC014 HEPG2 6H-s1019-10.0
